# vincristine_CHP-212

Organism: Homo sapiens
Source: Harmonizome dataset Tahoe Therapeutics Tahoe 100M Perturbation Atlas
Set type: drug perturbation
Association: gene-drug perturbation associations by differential expression of gene following drug perturbation
Measurement: gene expression by RNA-seq

vincristine perturbation in CHP-212 cell line (Tahoe Therapeutics)

Increased expression (100):
AKAP12, DDX1, GAPDH, ACTG1, HSP90AA1, HSP90AB1, PTMA, RPL23, VIM, GBE1, HSP90B1, RPS6, RPL37A, EEF2, EIF1, MCL1, RPL19, TOP2A, RPL3, TRIO, TMSB10, EXT1, RPL13A, TPT1, PLAT,
RPS12, MYH9, PABPC1, DST, ASPH, CENPF, RPS3, LDHA, RPL31, ZSWIM6, RPLP1, LRRFIP1, SEPTIN9, VCL, RPS8, RPS17, PALM2AKAP2, DNAJC5, NALF1, RPS19, RPS4X, POTEF, TRIB2, RPS27A, PKM,
SPTBN1, RPS23, DTNA, DPH6, ENO1, PRRC2C, CANX, DYNC1H1, NDRG1, ERRFI1, PCBP2, FTL, AGAP1, RPL7, STC1, IGFBP3, LPIN1, HSPA8, EIF3A, RPL27, ITPRID2, HNRNPA2B1, TPM4, RPL11, RPL35A,
NAP1L1, BPTF, AHNAK, ENAH, RPL38, NES, ADAR, CSDE1, MYL12A, TANC2, MKI67, CAMK1D, SET, SMYD3, RPL4, ACTN1, NPM1, NPAS2, APLP2, NFAT5, ATXN1, FMN1, RPLP0, RPL5, PITPNC1

Decreased expression (100):
IGF2, SYT1, NRG1, LGR5, TPST1, GULP1, TENT5A, AKT3, RBMS3, FRMD4A, NCAM2, MBD5, COL4A5, AOPEP, PDZRN3, PDE3A, GREM2, LRFN5, MEIS2, HIF1A, MDM2, SIK2, TANC1, PLPP1, NCOA7,
PTPN13, NPEPPS, CD46, ADAMTS9, COL3A1, MMAB, KCNT2, CD36, SYNPO2, RBMS1, CACNA2D1, NRP1, MLLT3, CNTN4, PCNX1, TNFRSF19, ZFC3H1, GATAD2B, TMEM108, KLHL13, YME1L1, PDE10A, ITCH, STOX2, WAC,
TMEM263, ACBD3, MON2, CEP95, ZZEF1, APPBP2, SRP54, TAF1D, ARHGAP5, USP15, RALYL, NBEA, B3GALT1, MALT1, SREBF2, MX2, IARS1, IGFBP4, GRK5, MARCHF6, KLF7, PRPF8, ARHGAP24, GPCPD1, SEC24D,
DLC1, DNM3, EDNRA, SH3PXD2B, KDM3A, TMEM39A, GAS7, STXBP5, TCF7L2, CNOT2, SBF2, ITPKB, CSMD3, MAP2K4, PHKB, ZC3H15, PJA2, SPAG9, NEK7, PARP14, ADPGK, NEO1, RAB21, AMBRA1, PPP1R15B
